Set: Embryogenesis Embryos Dnmt3A Dnmt3B GSE60334 1
Species: Mus musculus
Database: Enrichr library RNAseq Automatic GEO Signatures Mouse
Study: GSE60334
Set type: genes differentially expressed between conditions of a GEO RNA-seq study

Up-regulated or higher (250):
Fbxo11 Klhl32 Syce1 Gm9 Cibar1 Eif2ak1 Idh3g Ost4 Tex12 Tsg101 Rhox4a Gm42927 Dmtf1 Trmt10c Ncapg Ferry3 Ccar1 Zcchc7 Mtrfr Smap1 mt-Cytb Cfdp1 Exosc1 Nemf Cnot4
Dld Tra2a Piwil2 Psme1 Lrrfip2 Ssbp1 Ranbp1 Ube2g1 Med14 Snrpd1 Ccdc137 Arf4 Cd200r3 Synj2bp Uqcrb Nutf2-ps1 Ap3s1 Slc9b1 Rp9 Sfr1 Cenpv Tab2 Gm14295 Rbpms Lsm3
Zfp969 Cd4 Arl8b Fkbp6 Shcbp1 Rwdd1 Erg28 Psma4 Map2k4 Cnbp Epc2 Gm10052 Rnaset2b H2ac1 Mrps15 Gm14410 Ubxn1 Zfp967 Arid4a Gm17131 Fam120a Cacybp Dnttip2 Lamp2 AU022751
Rpl21 Pde6a Malt1 Gm14403 Selenof Ybx1 Atp5mk Tpp2 Dynll1 Gm14399 Magoh Tmem184c Rac1 Gm14322 Rsu1 Zfp280d Ylpm1 Hsbp1 Psma8 Tuba3a Gm45038 Zfp970 Gm13772 Sms-ps H2bc1
AW822252 Hormad1 Sgpp1 Tank Gm14325 Gm9797 Mc1r Ergic2 Gm2004 Fgfr1op2 Ywhae Ube2d3 Eid1 Dusp7 Cdk8 3830403N18Rik Srsf11 Cep162 Gm42669 GM21897 Bcas2 Gm15427 Zc3h14 Srfbp1 GM21750
Usp8 Gkap1 Ift80 Dynlrb1 Pecam1 Bnip2 Cdkn1b Caps2 Stk3 Idh3b Nabp2 Tfg Tdrd1 Emc2 Rnf17 Zmym5 Smim10l1 Nsmce2 Sarnp Rinl Suv39h2 Rb1cc1 Snrpf Hnrnpr Gm7061
Cald1 Gm17132 8030474K03Rik Dnajc15 Ly6k Sem1 Pfn1 Taf7l Stk31 Ccdc34 Xlr3b mt-Nd1 Rnf20 Kmt5a Gm14419 Cox20 Ube2r2 Snx4 Wac Xlr3c Gng5 Orc4 Dad1 Trip13 Pan3
Rpl39l Gm9443 Sos2 mt-Co1 Uhrf1 Ybx3 Gm13092 Sycp1 Ptbp2 Gatad1 Rsrc2 Cript Tro Zfp207 Ddx4 Ccdc66 Gm18588 Yaf2 Pop4 Phykpl Pign Kif20b Tex9 mt-Nd5 Luc7l3
Gm28661 Zfp800 Taf9 Sycp2 Gm4202 B2m Gm4779 Brd10 Lyar Brdt Abce1 Ufsp2 H2ac23 Gm37102 Cpox Hsf2bp mt-Nd4 Gm7367 Ube2d1 Nono Atp5if1 Pdcd5-ps Tbp Fip1l1 Dnajb9
GM21967 Rab7 Septin7 Sohlh2 Btf3 Clock Cycs Strn3 Wasl Gm9843 Prpf39 Slc25a31 Mad2l1 Tbata Ppdpf Tex11 Ube2n mt-Nd2 Srek1ip1 Gm43960 Mta3 Tuba3b Ubap2l Cox6c Kiz

Down-regulated or lower (250):
2310011J03Rik, Abcb8, Actg1, Acvr2b, Ahcy, Akr1a1, Aldh16a1, Apba3, Apbb1, Arhgap45, Arhgdia, Arvcf, Atp5f1d, Atp5f1e, Atp5mc2, Atp5mc3, Atp5me, Atp5mg, Atp5mj, Atp5po, Atxn7l3, Bckdha, Bop1, Brk1, Cad,
Carhsp1, Cdc20, Celsr1, Chmp1a, Chpf, Col18a1, Col4a6, Coq6, Cox7a2, Crb2, Ctdsp2, Ddx54, Ddx56, Efs, Ehmt2, Eif5a, Elp1, Elp5, Emc6, Espl1, Esrra, Fanca, Fbxl19, Fbxl6, Fbxw8,
Fcsk, Fis1, Fkbp10, Flna, Fos, Fosb, Foxred1, Fscn1, Ftl1, Galk1, Gemin4, Get4, Gm10123, Gm10175, Gm10177, Gm15710, Gm2223, Gm38356, Gm9794, Gnb2, Gpaa1, Gprc5c, Gpx4, Grk6, Grwd1,
H1f2, H1f3, H1f4, H1f5, H2ac12, H2ac18, H2ax, H2bc12, H2bc14, H2bc4, H2bc8, H2bc9, H3c10, H3c6, H3c7, H4c11, H4c12, H4c16, H4c2, H4c6, H4c8, Hps1, Htra2, Igf2bp1, Impdh2,
Iqgap3, Kdm4a, Kdm4b, Llgl1, Lrfn4, Lrwd1, Lypla2, Lzts2, Man1b1, Map2k2, Mbd3, Mcm3ap, Mcrs1, Med22, Med24, Megf8, Micos13, Mogs, Mrps11, Mrps12, Mrps7, mt-Nd3, Mthfr, Mtmr14, Mvb12a,
Mydgf, Naa12, Nadk, Ncdn, Ndufa7, Ndufb11, Ndufb8, Nectin2, Nelfb, Nme2, Nme6, Nop9, Notch3, Ntmt1, Oaz1, Obsl1, Id3, Pcnx3, Pebp1, Pex6, Pfas, Pheta1, Phldb1, Pim3, Pin1,
Pkdcc, Pold1, Polr1c, Ppp4c, Prdx4, Psmb4, Psmb5, Ptgis, Ptpa, Pwp2, Pwwp3a, Pygb, Pygo2, Rabac1, Rangrf, Rbm42, Rcc1, Rcc1l, Rcc2, Rgl2, Rnf187, Ror2, Rpap1, Rpl11, Rpl13,
Rpl13a, Rpl15, Rpl18, Rpl22l1, Rpl27a, Rpl31, Rpl35a, Rpl35rt, Rpl36, Rpl37, Rpl37a, Rpl39, Rpl8, Rpl9, Rplp1, Rplp2, Rpp25l, Rps14, Rps15, Rps18, Rps19, Rps21, Rps23-ps1, Rps27, Rps29,
Rps8, Rps9, Rrp9, Sac3d1, Samm50, Scamp2, Sdhd, Sec61b, Selenoh, Senp3, Sh3bp1, Sh3gl1, Shmt2, Slc16a3, Slc25a11, Slc25a39, Slc39a7, Slc75a1, Smim7, Smyd5, Snrpb, Snrpg, Socs3, Spns1, Spr,
Sympk, Taldo1, Tarbp2, Timm13, Tmem115, Tmem132a, Tmem134, Tmem147, Tsen34, Tyw1, Ufc1, Unc45a, Uqcc2, Uqcr10, Uqcr11, Uqcrq, Usp5, Vasp, Vps51, Wdr6, Xylt2, Zc3hc1, Zfp219, Zkscan17, Zxda
